# SBK1

Organism: Homo sapiens
Source: CM4AI KOLF21J CRISPRi Gene Perturbation Atlas, Harmonizome

Up-regulated genes (214):
IFFO2 ANGPTL5 SCGB1A1 ZNF503 RORC ALX4 TNFRSF14 MGAT4D SRARP VWA5B2 RPL31 GGT5 PA2G4 GLIS1 CHRNA10 WT1 AKNAD1 RUNX2 KCNK3 MZB1 HUS1B PLK5 DMRTC1B ERVW-1 PEAK3
GIPC3 RHOH P2RX1 SGCA COXFA4L2 PIH1D2 HIGD1C MLN HTR4 EVPLL FAM221B DNAH12 H2BK1 CDCP1 TBPL2 CLDN9 LY6L HLA-DPA1 ANXA9 ZFP92 MINAR2 ACKR5 CARNS1 UPF1 FPR1
CD3D SLC4A1 NT5DC4 GGN SPATA22 PGF GDF6 EFCC1 SYNCRIP UNC5D FURIN ZNF365 TTK TMEM86A COMMD3 PTGER3 SLC28A2 HAO2 KLK6 PAX6 NPBWR1 PUS3 GPRASP3 CCDC190 MAMLD1
GLT8D1 PLLP SLITRK2 NLRP7 DLK2 PPIL6 LCN8 CNGB1 GH1 HDGF FBXO31 KCNA5 AMZ1 C1orf162 CPA2 MS4A18 RAI14 FAM184B BIRC3 GNMT GPR75 CREB3L3 CYP4B1 GH2 FGF7
AMN CEMP1 SPINK14 ERICH3 FAM76A ATG16L2 FAM90A11 PENK ZSWIM1 ADGRG7 LIG3 ARMCX5-GPRASP2 PTCRA GLA DNAJB13 INO80 RPS17 C8orf90 CIMIP6 LVRN PRELP GOLGA8M DDX28 ETAA1 MISP
GDF9 CERKL IFNK IL31RA PHF24 PTDSS1 PRSS37 HJURP DTNBP1 MEP1A KCNJ15 LYPD5 DIPK1C PSMA4 CYP2A6 SACK1A CTNNA3 SERPINA12 RHOXF2 LRRC73 LPAR5 RLBP1 CATIP IL9R ACSF2
IL19 FAM124A NXF2B SWI5 CABP4 SHCBP1L GOLGA8H CCDC198 GAS7 ATP2B3 BMP3 CCIN MYZAP SCGB2B2 CXCL3 KCNN3 CIROP THAP1 EPCIP EXTL1 RAB11FIP4 LRRC61 GUCY2F ISOC2 CEACAM8
LHB CAPN14 NUP210 DNAJC28 DNTT TCEA3 COL6A5 VN1R2 MRPS11 EXOC3L2 TAS2R5 PRKACA PLA2G12B MSGN1 STAG3 GPR179 PTPRM CAMK2B DLX4 PRPS2 ADAMTS19 ACSM5 OSR1 HLA-DQA1 PMPCB
MCMBP ISLR PRICKLE4 SMPD1 PCDHA8 ONECUT3 NOTCH2 F5 RECQL MYOC CHDH LAIR1 RAX TEX13C
